Organism: Homo sapiens
Source: Harmonizome dataset Tahoe Therapeutics Tahoe 100M Perturbation Atlas
Set type: drug perturbation
Association: gene-drug perturbation associations by differential expression of gene following drug perturbation
Measurement: gene expression by RNA-seq

Increased expression (100):
- AGAP1 (ArfGAP with GTPase domain, ankyrin repeat and PH domain 1)
- FNDC3B (fibronectin type III domain containing 3B)
- FNIP1 (folliculin interacting protein 1)
- ASPH (aspartate beta-hydroxylase)
- UACA (uveal autoantigen with coiled-coil domains and ankyrin repeats)
- KCNMA1 (potassium calcium-activated channel subfamily M alpha 1)
- SRRM2 (serine/arginine repetitive matrix 2)
- PALM2AKAP2 (PALM2 and AKAP2 fusion)
- DST (dystonin)
- LOC112694756 (uncharaterized LOC112694756)
- MACF1 (microtubule actin crosslinking factor 1)
- HSP90AA1 (heat shock protein 90 alpha family class A member 1)
- GOLGB1 (golgin B1)
- TRIO (trio Rho guanine nucleotide exchange factor)
- ESYT2 (extended synaptotagmin 2)
- ZFAND3 (zinc finger AN1-type containing 3)
- EIF4G2 (eukaryotic translation initiation factor 4 gamma 2)
- BIRC6 (baculoviral IAP repeat containing 6)
- IMMP2L (inner mitochondrial membrane peptidase subunit 2)
- PLOD2 (procollagen-lysine,2-oxoglutarate 5-dioxygenase 2)
- SMAD3 (SMAD family member 3)
- DYNC1H1 (dynein cytoplasmic 1 heavy chain 1)
- YEATS2 (YEATS domain containing 2)
- MBD5 (methyl-CpG binding domain protein 5)
- ANKRD28 (ankyrin repeat domain 28)
- SMYD3 (SET and MYND domain containing 3)
- EIF5 (eukaryotic translation initiation factor 5)
- ANO6 (anoctamin 6)
- CALM1 (calmodulin 1)
- INTS6 (integrator complex subunit 6)
- ANKRD12 (ankyrin repeat domain 12)
- SON (SON DNA and RNA binding protein)
- FBXL17 (F-box and leucine rich repeat protein 17)
- LRRFIP1 (LRR binding FLII interacting protein 1)
- NR1D2 (nuclear receptor subfamily 1 group D member 2)
- ACTR3 (actin related protein 3)
- ATXN1 (ataxin 1)
- EIF4G3 (eukaryotic translation initiation factor 4 gamma 3)
- CUL5 (cullin 5)
- TTC19 (tetratricopeptide repeat domain 19)
- PPFIBP1 (PPFIB scaffold protein 1)
- DERA (deoxyribose-phosphate aldolase)
- ADIPOR2 (adiponectin receptor 2)
- DYNC2I1 (dynein 2 intermediate chain 1)
- VPS13A (vacuolar protein sorting 13 homolog A)
- ITGAV (integrin subunit alpha V)
- CEMIP2 (cell migration inducing hyaluronidase 2)
- LOC102724023 (glutamine amidotransferase class 1 domain containing 3B)
- MAP3K5 (mitogen-activated protein kinase kinase kinase 5)
- MEF2A (myocyte enhancer factor 2A)
- ETS1 (ETS proto-oncogene 1, transcription factor)
- GPC5 (glypican 5)
- ARHGAP21 (Rho GTPase activating protein 21)
- TES (testin LIM domain protein)
- RB1CC1 (RB1 inducible coiled-coil 1)
- PKM (pyruvate kinase M1/2)
- MAP1B (microtubule associated protein 1B)
- ARCN1 (archain 1 coat protein complex I subunit delta)
- STAT1 (signal transducer and activator of transcription 1)
- MSANTD3 (Myb/SANT DNA binding domain containing 3)
- PRKCA (protein kinase C alpha)
- NR3C1 (nuclear receptor subfamily 3 group C member 1)
- RAD51B (RAD51 paralog B)
- TRAM2 (translocation associated membrane protein 2)
- JUN (Jun proto-oncogene, AP-1 transcription factor subunit)
- CRIM1 (cysteine rich transmembrane BMP regulator 1)
- DCBLD2 (discoidin, CUB and LCCL domain containing 2)
- KLF12 (KLF transcription factor 12)
- PCDH7 (protocadherin 7)
- PLEKHA5 (pleckstrin homology domain containing A5)
- PBX3 (PBX homeobox 3)
- HSPD1 (heat shock protein family D (Hsp60) member 1)
- SBF2 (SET binding factor 2)
- HNRNPM (heterogeneous nuclear ribonucleoprotein M)
- LRBA (LPS responsive beige-like anchor protein)
- XPOT (exportin for tRNA)
- MAP4K5 (mitogen-activated protein kinase kinase kinase kinase 5)
- TAS2R14 (taste 2 receptor member 14)
- USP34 (ubiquitin specific peptidase 34)
- PDE4D (phosphodiesterase 4D)
- AKAP13 (A-kinase anchoring protein 13)
- CCDC50 (coiled-coil domain containing 50)
- ADAM17 (ADAM metallopeptidase domain 17)
- UBR5 (ubiquitin protein ligase E3 component n-recognin 5)
- BABAM2 (BRISC and BRCA1 A complex member 2)
- BNIP3L (BCL2 interacting protein 3 like)
- MATR3 (matrin 3)
- KDM3B (lysine demethylase 3B)
- HIVEP2 (HIVEP zinc finger 2)
- KIDINS220 (kinase D interacting substrate 220)
- HSD17B12 (hydroxysteroid 17-beta dehydrogenase 12)
- FLNB (filamin B)
- SHB (SH2 domain containing adaptor protein B)
- PTK2 (protein tyrosine kinase 2)
- TXNRD1 (thioredoxin reductase 1)
- EIF4G1 (eukaryotic translation initiation factor 4 gamma 1)
- RPL23 (ribosomal protein L23)
- ATP13A3 (ATPase 13A3)
- ABTB2 (ankyrin repeat and BTB domain containing 2)
- NSRP1 (nuclear speckle splicing regulatory protein 1)

Decreased expression (100):
GAPDH, VIM, PTMA, PHLDB2, MT2A, HILPDA, RPLP1, ZC3HAV1, CANX, HSP90B1, TPT1, RBPJ, SPAG9, GNAS, PNISR, HSPA5, SETD5, FTL, TAF1D, RAB1A, AP3B1, POLR2A, BASP1, ANXA2, PDGFA,
YBX3, RAB7A, UGCG, GOLGA4, SEPTIN7, CBFA2T2, IER3, CALM2, RPS29, POTEF, NUCKS1, RPL12, SOD2, NLK, SDC4, CXCL8, TRA2A, RPL4, NFKBIA, MORF4L2, RPL9, RPL15, TM4SF1, TPX2, SMURF2,
WAC, FUS, CNOT2, WDR45B, SERPINE1, CAVIN1, CALU, PFN1, FMNL2, APOLD1, OGA, EIF1, RBM39, ARL6IP1, DLGAP4, HSPH1, BSG, KIF5B, RPS8, RPS13, PAIP2, MIS18BP1, MAML2, DOCK9, PARD3,
IGF2, RPL7A, CFLAR, NCKAP1, AKAP10, CMTM6, RPL11, HNRNPU, TMSB10, PNRC1, TAOK3, ARHGAP5, RPS6, RPL32, SRGAP1, ATP1B3, YTHDC1, PDS5B, EIF4A1, COA1, NPEPPS, ARHGEF28, RNF213, SREK1, RPS15

Set: BI-78D3_SW 1271
BI-78D3 perturbation in SW 1271 cell line (Tahoe Therapeutics)
